Gene list: Genome-Wide Lsh Embryonic Fibroblasts GSE57419 1
Species: Mus musculus
Database: Enrichr library RNAseq Automatic GEO Signatures Mouse
Study: GSE57419
Set type: genes differentially expressed between conditions of a GEO RNA-seq study

Up-regulated or higher (250):
Ppm1e, 3830403N18Rik, Ifi27, Rp1l1, Ces2b, Vdr, Gm36858, Gria4, Taf7l, Pde2a, GM10800, Zc3hav1, Sp140l2, Vmn2r44, Klra5, Zfp268, A830018L16Rik, Pcdhgb1, Slco1a6, Gm14367, Nopchap1, Mgam, Lrp1b, Sectm1a, Itga4,
Oxr1, Gm10693, RP24-77E13.4, Gm773, Patj, GM10719, Ces2g, Gm14444, Gm21940, Zfp951, Gm3424, GM10040, Cntn3, Dmrtc1c2, Hao2, Gm20482, Slc47a1, Adh7, Vegfc, Hamp2, Abca17, Pof1b, Csmd3, Hsd3b1, Zfp936,
Ighv1-40, Gbp2, Magea8, Slc38a6, 4930486L24Rik, Gm14391, Pcdhb22, Pira2-ps2, Gm10842, Ssxb16, Gm6483, Pcdha11, Hmx1, Mtm1, Klhl30, Klhl38, Cemip, Xlr3c, Tesl1, Cp, Tnfrsf26, Mrgprc2-ps, Ifi203, OLFR43, Mrgprx2,
Cfap70, Ifi202b, Mmp1b, AC244694.1, Kit, Gm29460, Ifi213, Aldh3a1, H2-T27, Stx18, Pde4b, Apol9b, GM13225, Mmp8, Bmper, Gm14416, Ehd3, Gm5795, Wdr49, Klhl40, Nxf3, Pcdha3, Prss12, Gm6871, Tnnt2,
Rhox5, Dcc, Nlrp4c, Vmn2r-ps11, Acvrl1, Skint4, Gm16464, Ctla2a, Psg19, Gm2974, Gm17042, Acadsb, Zfp1004, Gm15128, Pcdha1, Ms4a4a, Ifi44, Gm13230, Defb41, Mst1, Pcdhb21, Gbp2b, Pcdh11x, Zfp972, Vmn2r-ps58,
Gm2011, Hmx3, Trim5, Gm6309, Usf2-ps1, Chst13, Arhgef18, Pcdha8, Col28a1, Itga8, Spta1, Gm15097, Ces1g, Plac8, Neto1, Prkg1, Tubb3, Psg16, Or7e166, Btbd35f18, Slc28a2, Noct, Vmn2r61, Clca3a2, Mndal,
Bglap3, AC125149.3, Zfp1009, Pkia, Lrrn4cl, Rpl39l, Gm14756, Akr1b7, Dthd1, Slc28a2b, Dydc2, Cyp2j5, Tm9sf5, Npy6r, GM10718, Magea13, Scel, Dcaf8l, Serpina1d, Zfp345, Magea2, Gm1979, Cfap100, Pappa2, Gm11400,
Syt13, Pex5l, Elapor2, Ppef1, Ccn5, Gm11382, Lyve1, Psg23, Cyp2c55, Rgs4, Pcdhb16, Gm42561, BC035947, Mageb16, Gm3182, Cd247, Tex13b, Zfp988, Pcdhb17, Rab3c, Gm3665, Luzp4, Pcdha4, AC168977.1, Vmn2r29,
Wdr31, Vmn2r33, Ccl8, P2rx3, Xlr4a, Magea5, GM9864, Pcdha5, Gm6882, Csprs, Ca6, Magec2, Gm3095, Pcdha2, Zfp600, Mpc1-ps, Pcdha9, Slfn3, Tmem182, Gzmc, Apol9a, Clca3a1, Akr1c13, Xlr, RP23-116P5.1,
Ifi47, Spn, Or8k22, Vmn2r55, Prl8a6, Nlrc3, Pcdh9, Rab3gap1, Sfi1, Lnp1, Gm3159, Hc, Gm14527, Csta2, Kif24, Gjd4, Zfp419, Gm9732, Pcdhb15, Pcdhac1, Gm44988, Trhr2, Gda, Ero1a, Serpinb1c

Down-regulated or lower (250):
Pnck Mpzl2 Fam187b BC026585 Lrrc8e Tbx2 Fen1 Krt19 Gm10570 Dennd1c Gins2 Gck Hlx Gdf5 Evi2a Hoxa7 Cdh18 Slc25a21 RP24-243J4.5 Bambi Pclaf Zfp783 AC149090.1 Cend1 Fbl-ps2
H2ax Wnt10a Cavin3 Asb16 Ctsh As3mt Kcnj16 Klc3 Kdr Il10ra Krt7 Grin3a Gm10273 Pou2f2 Tnf H2bc24 Atoh8 Cacna1a Cdc20 Phf19 Batf Spi1 Gdf15 Paqr9 Gm12895
Tnip3 Srrm4 Lgals3 Gstt2 Dmpk Gm17235 Igfbp6 Cxcr4 Sack1f Apobec3 Tescl Gm14648 Pctp Rpl17-ps10 Dok3 Hoxb7 Spata31g1 Ppp1r2-ps6 Erich6 Ccl5 Gm11841 RP23-402O17.1 Pramel21 Itgal Gm4294
Ccne1 Eng Tspoap1 Traip Hoxb9 Birc5 Tph1 Adcyap1 Npepl1 4930524J08Rik Acp5 Cxcl2 Id3 Pcbd1 Kif18b Cybb Hapln3 Atp5mc2 Ripk4 Troap Slc4a8 Spaca1 Hoxa3 Gm8279 Map10
Hoxa4 Kcnip1 Rps4l Slc15a2 Cdk1 Hoxc8 Pcna-ps2 Ltb4r1 Rpsa-ps9 Rbm14 Chst5 Tmem88 Abcc2 Rangrf Aurka Ascl1 Miga1 Prss41 Adcy7 Gm20708 Sap25 Blnk Cfp Nlrp3 Aoah
Ppp1r42 Wfdc2 Id1 Wnt10b Rnf17 Selenoh Adgre1 Igsf6 Shtn1 Tmem141 Samhd1 Cln3 Gm2423 Ihh Csrp2 Pcsk9 Ca12 Ube2c Nxn Alox5 Clec4a1 Cdca8 Rasl2-9 Gm18584 Cd72
Dsc3 Nlrp6 Pcdhb4 Ric3 Mri1 Nnat Sds Gtse1 Gm29397 Gm16016 Pcdhb6 Cd59b Gm8719 Clec4e Pcdhb7 Pik3ap1 Rrm2 Gm13204 Aqp5 Rac2 Anxa11 Hoxa5 Gm6311 Ncf1 Ano7
Fes Pcdhga12 Grip2 Gm4609 Sack1g Hnmt Eps8l2 Gpr84 Mmp23 Tmc6 Hspb6 Pcdhb8 Hmgcll1 Psma8 Tgfb3 Mag Disp1 Gm20474 Lpcat2 Gal3st1 Dnajb3 Tmco4 Cacna2d3 4930519P11Rik Fam24b
Gata3 Prickle3 Foxm1 Rassf4 Lyz2 Dhh Smim33 Dlk2 Gm5555 Mos Zfp747l1 Cox4i2 Cdc42ep1 Hoxb8 Myo5c Gramd2a Lcp2 Ccnf Sack1e H2-Q10 Ccl3 Stxbp2 Calhm2 Entpd1 Pik3r6
Smagp Gm12689 Cd14 Dock8 Clec4d Rhox4d Gm12896 Krt17 Mgst3 Svop C1qtnf12 Hhex Csf1r Arhgap36 Tuba1b Myo1a Muc2 Ppp1r36 Gm20715 Slc29a1 4930447C04Rik Col2a1 Tpx2 Efnb1 Ncf4
